Gene list: CPC020 HCC515 6H-vorinostat-10.0
Species: Homo sapiens
Database: Enrichr library LINCS L1000 Chem Pert
Set type: genes differentially expressed after treatment with a drug or compound
Resource: https://clue.io/

Up-regulated or higher (116):
- AAK1 (AP2 associated kinase 1)
- ACADL (acyl-CoA dehydrogenase long chain)
- ACRV1 (acrosomal vesicle protein 1)
- ADAMTSL2 (ADAMTS like 2)
- AGL (amylo-alpha-1,6-glucosidase and 4-alpha-glucanotransferase)
- AGRN (agrin)
- AKR1C2 (aldo-keto reductase family 1 member C2)
- ALAS1 (5'-aminolevulinate synthase 1)
- ALDH9A1 (aldehyde dehydrogenase 9 family member A1)
- ALDOA (aldolase, fructose-bisphosphate A)
- ANKMY1 (ankyrin repeat and MYND domain containing 1)
- ANKRA2 (ankyrin repeat family A member 2)
- AP1S1 (adaptor related protein complex 1 subunit sigma 1)
- AP1S2 (adaptor related protein complex 1 subunit sigma 2)
- APEH (acylaminoacyl-peptide hydrolase)
- APIP (APAF1 interacting protein)
- APOC4 (apolipoprotein C4)
- APOE (apolipoprotein E)
- ARFIP2 (ARF interacting protein 2)
- ARHGAP28 (Rho GTPase activating protein 28)
- ARHGAP35 (Rho GTPase activating protein 35)
- ARHGEF18 (Rho/Rac guanine nucleotide exchange factor 18)
- ARL4D (ARF like GTPase 4D)
- ASGR2 (asialoglycoprotein receptor 2)
- ATF7IP (activating transcription factor 7 interacting protein)
- ATN1 (atrophin 1)
- ATP6V0A2 (ATPase H+ transporting V0 subunit a2)
- BAP1 (BRCA1 associated deubiquitinase 1)
- BATF (basic leucine zipper ATF-like transcription factor)
- BMP15 (bone morphogenetic protein 15)
- BRCA2 (BRCA2 DNA repair associated)
- C1QA (complement C1q A chain)
- C2CD2L (C2CD2 like)
- C2orf68 (chromosome 2 open reading frame 68)
- C2orf72 (chromosome 2 open reading frame 72)
- CA12 (carbonic anhydrase 12)
- CALCRL (calcitonin receptor like receptor)
- CCNA1 (cyclin A1)
- CCNA2 (cyclin A2)
- CD8B (CD8 subunit beta)
- CDC14B (cell division cycle 14B)
- CDK16 (cyclin dependent kinase 16)
- CDKN1C (cyclin dependent kinase inhibitor 1C)
- CDS2 (CDP-diacylglycerol synthase 2)
- CEP72 (centrosomal protein 72)
- CLEC1B (C-type lectin domain family 1 member B)
- CLEC2B (C-type lectin domain family 2 member B)
- COL11A2 (collagen type XI alpha 2 chain)
- COL18A1 (collagen type XVIII alpha 1 chain)
- COL1A1 (collagen type I alpha 1 chain)
- COL2A1 (collagen type II alpha 1 chain)
- COPS7B (COP9 signalosome subunit 7B)
- CORO1A (coronin 1A)
- CPNE6 (copine 6)
- CTBP2 (C-terminal binding protein 2)
- CXCR3 (C-X-C motif chemokine receptor 3)
- CYP3A43 (cytochrome P450 family 3 subfamily A member 43)
- DCHS2 (dachsous cadherin-related 2)
- DDB2 (damage specific DNA binding protein 2)
- DENND2D (DENN domain containing 2D)
- DGCR8 (DGCR8 microprocessor complex subunit)
- DHRS12 (dehydrogenase/reductase 12)
- DLEC1 (DLEC1 cilia and flagella associated protein)
- DMPK (DM1 protein kinase)
- DNAH3 (dynein axonemal heavy chain 3)
- DPT (dermatopontin)
- DSG2 (desmoglein 2)
- ELOC (elongin C)
- EN1 (engrailed homeobox 1)
- ENPP1 (ectonucleotide pyrophosphatase/phosphodiesterase 1)
- EPB41L1 (erythrocyte membrane protein band 4.1 like 1)
- EPHA3 (EPH receptor A3)
- EPS8L1 (EPS8 signaling adaptor L1)
- ERBB3 (erb-b2 receptor tyrosine kinase 3)
- FOSL2 (FOS like 2, AP-1 transcription factor subunit)
- GADD45A (growth arrest and DNA damage inducible alpha)
- GAR1 (GAR1 ribonucleoprotein)
- GFPT2 (glutamine--fructose-6-phosphate transaminase 2)
- GHR (growth hormone receptor)
- GNA15 (G protein subunit alpha 15)
- GOLGB1 (golgin B1)
- GRIP2 (glutamate receptor interacting protein 2)
- GSTM1 (glutathione S-transferase mu 1)
- GYG2 (glycogenin 2)
- H2AX (H2A.X variant histone)
- HES1 (hes family bHLH transcription factor 1)
- HSPH1 (heat shock protein family H (Hsp110) member 1)
- IKBKE (inhibitor of nuclear factor kappa B kinase subunit epsilon)
- IRS1 (insulin receptor substrate 1)
- ISOC1 (isochorismatase domain containing 1)
- ITGB3 (integrin subunit beta 3)
- KIAA0753 (KIAA0753)
- MCOLN1 (mucolipin TRP cation channel 1)
- MELK (maternal embryonic leucine zipper kinase)
- MLLT11 (MLLT11 transcription factor 7 cofactor)
- NOP14-AS1 (NOP14 antisense RNA 1)
- NPAS2 (neuronal PAS domain protein 2)
- NR2F6 (nuclear receptor subfamily 2 group F member 6)
- PAGR1 (PAXIP1 associated glutamate rich protein 1)
- PGM1 (phosphoglucomutase 1)
- PNLIPRP2 (pancreatic lipase related protein 2 (gene/pseudogene))
- PPIG (peptidylprolyl isomerase G)
- PRCP (prolylcarboxypeptidase)
- PTPRC (protein tyrosine phosphatase receptor type C)
- RETREG2 (reticulophagy regulator family member 2)
- RNH1 (ribonuclease/angiogenin inhibitor 1)
- SOX11 (SRY-box transcription factor 11)
- ST3GAL6 (ST3 beta-galactoside alpha-2,3-sialyltransferase 6)
- STK10 (serine/threonine kinase 10)
- STUM (stum, mechanosensory transduction mediator homolog)
- TAF7L (TATA-box binding protein associated factor 7 like)
- TMEM97 (transmembrane protein 97)
- XK (X-linked Kx blood group antigen, Kell and VPS13A binding protein)
- ZNF451 (zinc finger protein 451)
- ZNF586 (zinc finger protein 586)
- ZNF91 (zinc finger protein 91)

Down-regulated or lower (79):
ABHD2, ACTR5, ACVR1, AKTIP, APOBR, APOOL, ARID4B, ASGR1, ASPN, ATP2A3, ATP6V0E1, ATRX, AUP1, BHLHE40, BMP4, CASKIN2, CBS, CCL5, CDX1, CLCNKB, CNOT4, CXCL2, CYP1A1, CYTH1, DMAC2L,
DTNA, DUSP7, EHMT1, EIF1, FGFR4, FHL1, GPR137, HAVCR1, HESX1, HFE, HILPDA, IFNA2, IFRD1, IGF1R, IL16, IMPDH1, JADE2, JMJD6, JPT2, KCNK15, KDELR2, KDM4A, KNG1, LMX1B, MAGOHB,
MARS1, MDN1, MPP3, NPAS2, NPHP4, NR0B1, NR0B2, NUDT21, NUSAP1, PARP2, PCLAF, PHKB, PRKX, RRN3, SHTN1, SLC25A4, SLF2, SMNDC1, TAF6, TAX1BP1, TCERG1, TIMP3, TM4SF1, TP53BP2, TUBB6,
VEGFA, XBP1, ZNF93, ZNRF4
